# MKNK1

Organism: Homo sapiens
Source: Enrichr library LINCS L1000 CRISPR KO Consensus Sigs
Set type: genes differentially expressed after knockdown, knockout, mutation or overexpression of the named gene
Resource: https://maayanlab.cloud/sigcom-lincs/#/Download

Up-regulated or higher (244):
MSRB2 KIF2A LY6E FMO1 RGS16 ECI2 HLA-DOB PRKD1 ST13 RAB25 HPN ATXN10 KDM3A CDK14 UBL3 GLUD1 SKAP2 ZBTB16 SLC7A7 IFITM1 DNAL4 ALDH5A1 NID2 KIF13B F13A1
MFSD12 LY96 NDUFS6 GIMAP4 ADGRF5 SNCA AIF1 SLC19A1 FGA AMACR HHEX PPM1F ITM2B DPYD PPP3CA GRB7 CDC14B LAPTM4B ADGRE2 AOX1 CPE MAOA TENM1 INHBB FOLR1
SPINK2 EGR2 ID3 THY1 ZNF281 SORD PCCB TBXA2R SFTPA2 TSC22D1 IGLL1 MORC2 PWWP3A ADAT1 GJA1 ARID4B SERINC5 PPP4R1 NKX2-2 KRT7 NPR3 PGGHG WDR82 FAIM F12
TACSTD2 SCML1 MFAP3L IL1R1 RNF11 LIMCH1 NDUFA3 SGCE DHRS2 LEPROTL1 UBE2G2 USP13 ADGRG6 HACD3 BEX3 WT1 DUSP10 NDFIP1 CBS PGAP3 ELMO1 ANGPT1 CRELD2 ZBTB18 TBC1D31
NQO2 PDE10A PLXDC1 IFNAR1 TSFM CYB5A RFTN1 PIK3CA ARHGAP6 PIK3R1 LCP1 MBOAT7 CEP70 SPARCL1 CSTF2T BAMBI CFI ISCA1 PROM1 TUBB2A PRKD3 BZW2 PAPOLG HSPA2 MAPK9
KRT14 FGB NRP1 DEAF1 SSR3 SCAND1 RPL36 PCGF2 HLA-DQA1 CSAD HOMER1 SPON2 A2M LAMP3 GOLM1 GUCY1A1 RCAN2 ABHD4 DEGS1 HLA-DQB2 TBC1D4 PTPRE TMEM176B VWF ZFYVE16
RAB11FIP2 NEFM SLC6A8 SNX7 TUBA4A KLK3 ATP5MC2 PIP4K2B LPCAT1 PLAC8 ABCC4 KRT5 SLC5A6 SEC62 ACTA2 PNMA2 SGPP1 CKAP4 CIRBP SOX10 PDIA3 CDA GGA1 BAALC HMG20B
FOSL2 PLCL1 PPBP AMD1 IRS2 SCO2 RAPGEF2 GALNT11 PACSIN2 DDX60 FHOD3 SLC2A5 SERPINI1 ADGRG2 MICALL1 AQP3 TPST2 MSL1 IFI44 ADNP2 ACVR1B NCOA2 KLF13 MME STK17B
PRUNE2 TRAK2 IGF2BP3 TFPI MIA3 LMCD1 CD93 DENND5A SPINT2 PXN HOXC6 RPIA CA2 SFTPC MARCKSL1 PHF20 COL18A1 CRISP3 ANPEP DNAJB2 TARBP1 SFTPB ERLIN1 NLRP2 HOPX
GAMT CRY1 ELOVL5 ADM TOMM20 GRB14 SELENOP LGMN KCNJ15 FGG PON3 HLTF PMM2 CIAPIN1 ZNF184 SLC2A3 ZNF395 KLHL9 FKBP11

Down-regulated or lower (248):
ADAMTS1, ADH1B, AGR2, AGTR1, AHNAK2, AKR1B10, AKR1C2, ALDH1A1, ALDH1A2, ANXA2, ANXA5, AREG, ARG1, ASNS, ASRGL1, ASS1, ASXL2, ATP10B, AUTS2, AXL, AZU1, BCAP31, CA12, CCL2, CCL5,
CCNB2, CD36, CDC42, CDC42EP4, CDH17, CDH2, CDK5RAP3, CDS1, CEACAM5, CEACAM6, CEACAM7, CEMIP, CEP57, CERK, CES1, CETN2, CHGA, CITED2, CLCA1, CLIP3, CLU, CNN1, CNPY3, COG5, CPB1,
CREG1, CRIP1, CRK, CSTA, CTH, CTSB, CXCL6, CXCL8, CXCR4, CYP3A5, DAAM1, DACH1, DDOST, DDX42, DHCR7, DHRS3, DHRS9, DLD, DMBT1, DNAJC15, DNAJC16, ECHDC1, ECHDC2, ELOVL4, EMP3,
EPHA2, ERBB2, EREG, ESR1, EXT1, EYA2, F3, FABP1, FABP5, FADS3, FBN2, FEZ1, FGFR1, FGFR3, FHL1, FOSB, FOXC1, FOXF1, FRYL, FUCA1, FXYD3, GALE, GAS6, GOLGA8A, GOLT1B,
GPRC5A, GPX2, GREM1, GRIA2, GRN, HEPH, HGF, HMGB3, HP, HS3ST3A1, HSD17B12, HYOU1, IFRD1, ITPRID2, JAG1, JAM2, KCTD5, KLF4, KRT20, KYAT3, LCN2, LDOC1, LGALS3, LGALS4, LGR5,
LMO2, LTB, LTBP1, LTF, LUC7L3, LUM, LXN, LYZ, MANSC1, MCUB, MDK, MEIS2, MET, MGP, MICA, MID1, MKNK1, MLLT11, MLPH, MMP1, MNAT1, MOXD1, MPPED2, MS4A6A, MSN,
MT1E, MT1F, MT1G, MT1H, MT1HL1, MT1X, MUC2, MYB, NAT1, NBL1, NEBL, NOTCH2, NPTX2, NQO1, NR2F1, NR4A2, NSDHL, NTS, OLA1, OLFM4, OXTR, P4HB, PAMR1, PCK1, PCNA,
PDGFA, PDLIM4, PDZRN3, PGD, PI3, PLIN2, PLS1, POF1B, PPIH, PRSS3, PSAP, PTPRN2, PYCARD, PYROXD1, RAB11FIP1, RAB21, RARRES1, RBP1, REG1A, RND3, RNF43, RNPS1, ROBO1, RPL10, RRM2,
S100A6, S100A8, S100A9, S100P, SAMSN1, SATB2, SEL1L3, SERPINA3, SERPINB7, SFRP1, SLC12A2, SLC26A3, SLC35A3, SLPI, SNCAIP, SNRPB, SORBS1, SOX15, SOX9, SPTAN1, SPTLC1, SRGN, SRSF1, SULF1, TAC1,
TBL1X, TCN1, TFF1, TFF3, THBS1, TLE1, TMOD1, TNFAIP2, TOB1, TPBG, TPPP3, TPSAB1, TRIB3, TRIM22, TSPAN1, TUBB6, TVP23B, TYMS, UCP2, UGT2B17, VAV3, WFDC2, YWHAE
